Organism: Mus musculus
Source: Enrichr library RNAseq Automatic GEO Signatures Mouse
Set type: genes differentially expressed between conditions of a GEO RNA-seq study

Up-regulated or higher (250):
Gimap4, Il27ra, Gimap3, Cd209b, Pla2g4f, Fam78a, Dgka, Syt13, Ltb, Gm8221, Traf1, Vasp, Sigirr, Ms4a4c, Foxp3, Cd96, Coch, Il7r, Grap2, Fgd3, Tnfsf11, Cxcr6, Traf3ip3, Sap25, Trbv12-1,
H2-Ob, Btla, Cd5, Plcb2, Lta, Dtx1, Prg3, Ipcef1, Dusp2, Trav14d-2, B4galnt1, Pglyrp2, Syt1, Rab27a, Lck, Nup210, Pik3cd, Lcp2, Rin3, Carmil2, Sipa1, Ccr4, Spata31d1b, Rac2, Bcl11b,
Marcksl1, Abi3, Rab37, Itgal, Chst4, Evl, Cep85, Niban3, Cd3e, Pax5, Irf8, Gimap1, Cnn2, Fcmr, Ppp1r2-ps2, Ptprcap, Rps15a-ps7, Stk10, Colq, Tagap, Sfrp5, Acap1, Ezr, Coro1a, Fcrl1,
Timd4, Pced1b, Zdhhc18, Tespa1, Fmod, Lad1, Arc, Epsti1, Thy1, Cr2, Xlr5b, Slc4a8, Akna, Vars1, Bin2, Insm1, Trbc1, Trpv2, Ighg1, Bicdl2, Ccl19, Rasal3, Sema4d, Cd6, Ms4a4b,
Scart1, Tmc6, Dsg2, Trbc2, Izumo1r, Tnf, Ighd, Ptprc, Il2rg, Septin9, Cd3g, Gimap8, Ighv14-2, Ikzf1, Ptpn6, Cd8b1, Il21r, Vpreb3, Cd79a, Zfyve28, Cyfip2, Nudt17, Madcam1, Napsa, Zmynd15,
Galnt6, Trat1, Ighg2c, Grin2c, Slc6a19, Erdr1x, Lef1, Grm6, Myo3b, Tmsb10, Clu, Sinhcaf, H2-DMb2, Sh2d3c, S1pr4, Cd19, Trp53i11, Atp2a3, Grap, Sh3bgrl3, Gal3st2, Gh, H2-M2, Igflr1, Ccr6,
Dab1, Kif21b, Cytip, Igkv17-121, Serpina3g, Hap1, Trac, Ccl19-ps4, Fscn1, Mlc1, Il4ra, Icos, Trbv15, Klk8, Limd2, Cd72, Tcf7, Fmnl1, Nfkbie, Vcam1, Mapk11, Cd22, Actn1, Cd52, Hcls1,
Bcl11a, Jaml, Dntt, Col6a4, H2-Oa, Spint2, Podnl1, Icosl, Trbv16, Ly6d, Ell3, Fam3d, Lat, Faah, Ccl22, Mrtfa, Lcn4, Ets1, Skap1, Map4k1, Lbh, Card11, Kcnn4, Sh2d2a, Samsn1,
Mmp25, Serpinb6b, Septin1, Grem1, Glycam1, Arl5c, Abcg1, Zap70, Dscaml1, Hvcn1, Gm10182, Tbc1d10c, Dnase1l3, Psd4, Cd4, Cacnb3, Itk, Dapl1, Pacsin1, Tnfrsf13c, Ccr7, Def6, Bcl2a1d, Ccl21a, Arhgap4,
Tnfsf8, Agap2, Sell, Spn, Apol7c, Coro2a, Spib, P2ry10, Cd79b, Apobec3, Tmem150c, Tspan10, Cd247, Fcer2a, Ccl5, Sapcd2, Trav14n-2, Tmem108, Cd8a, Arl4c, Degs2, Il4i1, Arhgap27, Nsg2, Igkv3-2

Down-regulated or lower (250):
2810459M11Rik, Abca5, Abca8a, Abi3bp, Acaca, Acacb, Ackr3, Acly, Acsm3, Acss3, Acvr1c, Adamts12, Adamts1, Adgrd1, Adgrg2, Adh7, Adtrp, Agl, Agmo, Ahnak2, AI607873, Aif1l, Aldh1a3, Aldh6a1, Angpt1,
Apod, Ar, Arhgap36, Arhgap5, Arhgef9, Ascl1, Atp6-ps, B3galt2, BC067074, Bche, Bhlhe41, C7, Ca13, Ccl24, Cdh19, Cdkn2c, Celsr2, Chchd10, Chml, Cidea, Cish, Cldn12, Cnr1, Coq8a, Cpt1b,
Cyp2e1, Cyp2f2, Dbp, Dcun1d3, Ddo, Dipk2a, Dmkn, Dnajc28, Dpyd, Dram2, Dusp18, Ebf2, Echdc1, Ednra, Efhd1, Ehhadh, Elavl2, Elmod2, Elovl6, Emilin2, Enpep, Hlf, Epm2a, Esr1, Fabp3,
Fads1, Fam120c, Fam13a, Fasn, Fbxo45, Fcna, Fgf2, Fign, Flrt2, Fmr1nb, Fn3k, Gabra3, Gbe1, Gfpt2, Gm10233, Gm12669, Gm14305, Gm14399, Gm14760, Gm2451, Gm28661, Gm4204, Gm4459, Gm5829, Gm6181,
Gm7206, Gpam, Gpd2, Grb10, Grem2, Gsta3, Gys2, H2-Q10, Hacl1, Hcar1, Hmgn2-ps, Hnmt, Hoxa10, Hoxa9, Hycc2, Hykk, Idi1-ps1, Ifi204, Ifi211, Igf1, Igfbp6, Il1r2, Il1rl2, Insr, Irs1,
Jag1, Kansl1l, Kcnk2, Kctd12b, Klb, L2hgdh, Lamp2, Dld, Lgi2, Lonrf1, Lrig3, Lrp12, Lrrn4cl, Lrtm1, Lyplal1, Fez1, Mal2, Maob, Mc2r, Met, Mfsd8, Mims1, Mmp3, Mpzl2, mt-Nd4l,
Mttp, Mup10, Mup13, Myoc, Nabp1, Nadk2, Nav3, Ndc1, Neo1, Nr1d2, Ntn1, Nudt12, Odf2l, Ogn, Opn3, Osr1, Pank1, Pank3, Pard6g, Parm1, Pclo, Pcolce2, Pde1a, Pdgfc, Pdhb,
Pdp2, Pdpn, Per3, Pex3, Pfkfb1, Plcb1, Pnpla8, Pon1, Ppl, Ppp1r3b, Ppp1r3c, Ppp1r9a, Ppp4r4, Prlr, Prss23, Pth1r, Ptpn4, Ptprd, Pygo1, Ralgapa2, Rhobtb3, Rhou, Ro60, Rora, Rorc,
RP23-218K15.5, RP24-285L8.2, Rpl9-ps6, Rps15a-ps5, Sbsn, Scn7a, Sdc2, Sec31b, Sema3c, Septin10, Sestd1, Sfrp4, Sgcd, Slc16a7, Slc1a3, Slc25a16, Slc2a13, Slc43a1, Slc4a4, Slc5a6, Slc60a2a, Slc9a6, Acat2, Socs6, Sox6,
Sybu, Syde2, Tbc1d24, Tent5a, Tfr2, Thrb, Tlcd4, Tlr4, Tmem100, Tmem53, Tmlhe, Trhde, Trib1, Trp63, Tst, Ugdh, Ugt1a6a, Unc13c, Unc93a, Vegfd, Zbtb41, Zfhx4, Zfp267, Zfp503, Zfp697

Set: Inguinal Iwat Thca T007 GSE129573 4
Study: GSE129573
